Organism: Rattus norvegicus
Source: Enrichr library DrugMatrix
Set type: genes differentially expressed in rat or human cells and tissues after a compound
Resource: https://ntp.niehs.nih.gov/drugmatrix/

Up-regulated or higher (302):
Cyp17a1, Cpt1a, Cul3, Gcgr, Plpbp, Cyp1a2, St3gal6, Tmem256, Cstb, Cert1, Rpsa, Ei24, Sult2a1, Pck1, Pxmp2, RGD1561181, Orm1, Cisd1, Rps6, Uqcrh, Naxd, Lamtor2, Macroh2a1, Uba2, Rrp7a,
Dnpep, Rnase4, Btbd1, Gc, Hexa, Acadvl, Rps3a, Pcbp1, Ppp1r3c, Wfdc2, Msrb1, Scp2, Nr1i2, Pacc1, Pon1, Atp5f1c, Acsl4, Wdr13, Rcl1, Tmem176a, Sdhd, Arl8b, Nudt21, Gbe1, Tgoln2,
Prodh1, Tmt1a, Mcee, Stap2, Stt3b, C8b, Glul, Sdhb, Prkar2a, Plbd2, Mtx2, Mtch2, Kti12, Apoa1, Egln1, Ptcd3, Pah, Glyatl2, Ppcs, Bri3, Ndufv2, Rbp1, Rps19, Gamt, Ddx42,
Rbm25l1, F10, Pigr, Ctsf, Mat1a, Vps33b, Ivns1abp, Mrps30, Xylb, Ahcy, Rpl10, Cops4, Ghdc, Rps20, Rnf128, Fth1, Cxcl1, Mgst1, Rai14, Rbm39, Itih4, Mfsd2a, Cnppd1, Son, Hacl1,
Park7, G0s2, Nupr1, Hprt1, LOC679725, Stard10, Cox7b, Yipf1, Serpina11, Agxt2, Snx3, As3mt, Alb, Lage3, Ldhal1, Adi1, Pnpla2, Cdip1, Pcf11, Mrps33, Atp5f1a, Luc7l2, Atp5f1d, Pbld1, Tm9sf2,
Apoe, Tmem150a, Urod, Clpx, Rnasek, C3, Mrps35, Ftcd, Icam1, Echdc2, Uox, Selenop, Babam2, Atp5mc3, Stat3, Rab5if, Acox2, Tmem167b, Immt, Rps8, Ndufb11, Havcr1, Pkdcc, Mrpl30, Apoa5,
Pgam1, Chchd3, Emc3, Stradb, Rps11, Sdf4, Vegfa, Fmo5, Kcna2, Tnfrsf9, Unc5a, Upf3b, Rmnd5a, Kgd4, Naxe, Cops2, Snrpel1, Prodh2, Vdac3, Rpl23, Npc2, Atp1b1, Nnt, Nrbp2, Lamp1,
Otc, Asic3, Bcap31, Slc37a4, Mtarc1, Slco2b1, Kdelr2, Smim14, Rdh16, Decr1, Trappc13, Katnbl1, Perp, Itih3, Aadac, Avpr1a, Tmem38b, Rbis, Cops9, Cyp2c6, Ndufb7, Cfi, Cdo1, Dpys, Zfand6,
Pfkfb1, Ssna1, Ndufs7, Ufsp2, Fads2, Ndufb5, Mrpl53, Trnt1, Abat, Sds, A2m, RGD1564906, Cdc50a, Serping1, Rnf130, Upb1, Ccng1, Pabir1, Ncln, Esd, Xpo1, Mgat1, Cpne8, Ctsl, Dnaja2,
Btf3, Adh1c, Ctsh, Amfr, Shmt2, Hspe1, Eef2, Gsta3, Os9, Cfap20, Vps51, Eif3h, Laptm5, Pxmp4, Polg2, Plcg1, Atp5mf, Cox5a, Tnip1, Ndufa3, Mpc1, Gpm6a, Serpina10, Cept1, Vdac2,
Aldh6a1, Rpl10a, Klhl42, Gpsm3, Timm8a1, Hrg, Afg3l2, Dgat2, Iars1, Rsl1d1, Mrpl11, Pold4, Ubl3, Stard7, Ehhadh, Mrps5, Serpina3n, Hp, Vmp1, Copa, Snx5, C1qbp, Sf3b2, Mtarc2, Arf4,
Nme2, Hnrnpm, Ankrd13c, Sult1a1, Reep6, Retreg1, C13h1orf115, Clk4, Fetub, Adtrp, Tomm22, Pfdn1, Churc1, Wdr83os, Dstn, Ndufa5, Plpp3, Timm10, Ugdh, Mpnd, Cnot10, Hadh, Jade1, Akr1c14, Ethe1,
Gnmt, Cdv3l1

Down-regulated or lower (298):
Abcc2, Acaa1b, Acaa2, Acp3, Acsl1, Acta2, Acyp1, Adipor2, Adora3, Adprs, Adra2b, Aif1, Aifm1, Akr1a1, Akr1d1, Akr7a3, Alad, Alas2, Aldh3a2, Amacr, Anapc11, Aox1, Apcs, Apoa2, Apoc1,
Araf, Arhgef19, Azgp1, Baat, Bach1, Banf1, Bsg, C17h6orf62-ps1, C1qb, C4bpa, C5l1, C9, Ca3, Canx, Carhsp1, Cavin3, Ccl6, Cd302, Cd74, Cdc42, Cdh1, Cdh17, Cela1, Ces1c, CES5,
Chst10, Cib2, Clec4f, Cmbl, Cnn3, Comt, Copb2, Cp, Cpb2, Cpn1, Cpq, Creg1, Crem, Crym, Csad, Csrp1, Ctdsp1, Cth, Ctsc, Ctss, Cxcl12, Cxcl9, Cyb5a, Cyp2a2, Cyp2c11,
Cyp2c22, Cyp2e1, Cyp3a18, Cyp3a23-3a1, Cyp4f6, Cyp51, Dab2ip, Dctpp1, Dcxr, Ddc, Dnajc24, Dnajc3, Dnase1l3, Dus1l, Ebp, Echs1, Eif4g2, Eif5, Enpp2, Ephx1, Ephx2, Erp29, Exosc4, Fabp7, Fahd1,
Fahd2a, Fbxo9, Fbxw5, Fcna, Fgb, Fkbp1a, Gclc, Gclm, Gjb1, Gk, Grhpr, Grpel1, Gsta2, Gstm1, Gstp1, Gstt3, Gucy1b2, H1f0, Haao, Hal, Hao2, Hmga2, Hmgcs1, Hrk, Hsd17b10,
Hsd17b2, Hsd17b6, HSD3B, Hspa13, Hspa5, Hspa8, Hspb8, Id3, Idi1, Inhbe, Inmt, Insig2, Ip6k1, Isca1, Isca2, Kdm5b, Kmt2b, Kynu, Lamp2, Lamtor1, Lcat, Ldha, LOC100125365, LOC100910973, LOC120101643,
LOC302085, Lrp1, Lsr, Lyar, Mag, Map2k5, Mbl1, Med11, Med20, Mgat2, Mgat3, Mif, Mpst, Mrfap1, Msmo1, Mvd, Mvk, Myh9, Napa, Ndufb10, Ndufb8, Nedd4, Nedd8, Nfe2l2, Nlgn2,
Nme1, Nptxr, Nr1h3, Nrep, Nsdhl, Nt5e, Nubp1, Osbpl9, Osgin1, P4hb, Papss2, Pdia3, Pdia4, Pdia5, Pecr, Pgk1, Pgrmc1, Phlda3, Pitpnb, Pklr, Plau, Plg, Pmvk, Pnrc1, Popdc2,
Ppa1, Ppp1cc, Ppp4r3a, Prdx1, Prph, Psma1, Psma4, Psma6, Psmb3, Psmb4, Psmb7, Psmb9, Psmc2, Psmc4, Psme1, Psme2, Pts, Pttg1ip, Rab38, Ran, Rarres2, Rbm8a, Rdh7, Rexo2, RGD1309362,
RGD1565157, Rnaset2, Rpl18, Rpl32, Rpl35a, Rpl39, Rpl6, Rps10, Rps15, RT1-Da, Sc5d, Sdf2l1, Sec22b, Serp1, Serpina3c, Serpina3m, Serpind1, Sert1, Sigmar1, Slc10a1, Slc22a1, Slc22a18, Slc22a7, Slc25a10, Slc25a30,
Slc27a2, Slc34a2, Slc7a9, Slco1a1, Smad5, Smagp, Snw1, Sorbs2, Sparc, Srd5a1, Stac3, Steap3, Stmn1, Stmp1, Suclg1, SULT1C1, Sult1e1, Sumo3, Swi5, Tacr1, Taldo1, Tars1, Tgm2, Timm13, Tmbim6,
Tmed2, Tmem14c, Tmem205, Tmem223, Tmem50a, Tmem53, Tmem97, Tollip, Tpt1, Tsc22d1, Tst, Ttn, Tuba1b, Tubb4b, Txn1, Txndc15, Ubqln1, UGT1A6, Ugt2b15, Urah, Use1, Uso1, Znrf1

Gene set: Chlorpromazine-73 mg/kg in Water-Rat-Liver-3d
